Gene list: BRD-K62810658_PD 98059_HT29_6.0_h_10.0_um
Species: Homo sapiens
Database: Harmonizome dataset LINCS L1000 CMAP Signatures of Differentially Expressed Genes for Small Molecules
Set type: small molecule perturbation
Association: gene-small molecule associations by differential expression of gene following small molecule perturbation
Measurement: gene expression by L1000 assay

Increased expression (9):
- ALDH1A1 (aldehyde dehydrogenase 1 family member A1)
- BAD (BCL2 associated agonist of cell death)
- CAST (calpastatin)
- EFNA1 (ephrin A1)
- FCGBP (Fc gamma binding protein)
- MTUS1 (microtubule associated scaffold protein 1)
- NUPR1 (nuclear protein 1, transcriptional regulator)
- RNASE1 (ribonuclease A family member 1, pancreatic)
- SESN1 (sestrin 1)

Decreased expression (25):
C2CD2, ANXA1, SPRY2, CD9, PTGS2, PHLDA1, TIPARP, CDKN1A, IER3, CXCL8, ADM, INPP1, FABP4, FOSB, DUSP5, FOS, NR4A2, G0S2, SMAD3, MYC, ALDH1A3, FOSL1, DUSP6, NGRN, PLIN2
